Organism: Homo sapiens
Source: Harmonizome dataset Tahoe Therapeutics Tahoe 100M Perturbation Atlas
Set type: drug perturbation
Association: gene-drug perturbation associations by differential expression of gene following drug perturbation
Measurement: gene expression by RNA-seq

Increased expression (100):
- SERPINE1 (serpin family E member 1)
- SLC2A1 (solute carrier family 2 member 1)
- AKAP12 (A-kinase anchoring protein 12)
- PHLDA1 (pleckstrin homology like domain family A member 1)
- EGR1 (early growth response 1)
- MT2A (metallothionein 2A)
- PPFIBP1 (PPFIB scaffold protein 1)
- ZFP36L1 (ZFP36 like 1 zinc finger CCCH-type)
- TMSB10 (thymosin beta 10)
- IGFBP3 (insulin like growth factor binding protein 3)
- KRT18 (keratin 18)
- LOC102724023 (glutamine amidotransferase class 1 domain containing 3B)
- ITGA6 (integrin subunit alpha 6)
- EZR (ezrin)
- ITGB4 (integrin subunit beta 4)
- KRT8 (keratin 8)
- FLNB (filamin B)
- ANO1 (anoctamin 1)
- LAMA4 (laminin subunit alpha 4)
- TPT1 (tumor protein, translationally-controlled 1)
- ANXA2 (annexin A2)
- DUSP6 (dual specificity phosphatase 6)
- NKD1 (NKD inhibitor of Wnt signaling pathway 1)
- RPL35A (ribosomal protein L35a)
- TPM4 (tropomyosin 4)
- RPS19 (ribosomal protein S19)
- TGM2 (transglutaminase 2)
- S100A6 (S100 calcium binding protein A6)
- FTL (ferritin light chain)
- RPS12 (ribosomal protein S12)
- BCL2L1 (BCL2 like 1)
- FOS (Fos proto-oncogene, AP-1 transcription factor subunit)
- FTH1 (ferritin heavy chain 1)
- VIM (vimentin)
- RPS3 (ribosomal protein S3)
- HSP90AA1 (heat shock protein 90 alpha family class A member 1)
- MT1X (metallothionein 1X)
- SLC2A3 (solute carrier family 2 member 3)
- CD9 (CD9 molecule)
- JUN (Jun proto-oncogene, AP-1 transcription factor subunit)
- POTEF (POTE ankyrin domain family member F)
- MYOF (myoferlin)
- SLC5A3 (solute carrier family 5 member 3)
- PFN1 (profilin 1)
- HMGA1 (high mobility group AT-hook 1)
- SOX9 (SRY-box transcription factor 9)
- ARF4 (ARF GTPase 4)
- CTNNB1 (catenin beta 1)
- NDRG1 (N-myc downstream regulated 1)
- YBX3 (Y-box binding protein 3)
- GPRC5A (G protein-coupled receptor class C group 5 member A)
- PHLDB2 (pleckstrin homology like domain family B member 2)
- VMP1 (vacuole membrane protein 1)
- CTDSPL (CTD small phosphatase like)
- KLF6 (KLF transcription factor 6)
- NEBL (nebulette)
- TNS4 (tensin 4)
- LDHA (lactate dehydrogenase A)
- ANXA3 (annexin A3)
- LAMB3 (laminin subunit beta 3)
- SPATA13 (spermatogenesis associated 13)
- ATP1A4 (ATPase Na+/K+ transporting subunit alpha 4)
- LMCD1 (LIM and cysteine rich domains 1)
- SLC1A5 (solute carrier family 1 member 5)
- NSMF (NMDA receptor synaptonuclear signaling and neuronal migration factor)
- MRPS6 (mitochondrial ribosomal protein S6)
- RBM25 (RNA binding motif protein 25)
- EMP1 (epithelial membrane protein 1)
- TNIK (TRAF2 and NCK interacting kinase)
- LMNA (lamin A/C)
- CDH13 (cadherin 13)
- SKAP1 (src kinase associated phosphoprotein 1)
- FOSL1 (FOS like 1, AP-1 transcription factor subunit)
- TMEM41B (transmembrane protein 41B)
- PLP2 (proteolipid protein 2)
- RACK1 (receptor for activated C kinase 1)
- PRAG1 (PEAK1 related, kinase-activating pseudokinase 1)
- LIMS1 (LIM zinc finger domain containing 1)
- INHBB (inhibin subunit beta B)
- RPL18 (ribosomal protein L18)
- MACF1 (microtubule actin crosslinking factor 1)
- CLDN4 (claudin 4)
- ITGB5 (integrin subunit beta 5)
- GLI3 (GLI family zinc finger 3)
- CCNL1 (cyclin L1)
- LAMA5 (laminin subunit alpha 5)
- P4HB (prolyl 4-hydroxylase subunit beta)
- KRT19 (keratin 19)
- CBX3 (chromobox 3)
- MYL12B (myosin light chain 12B)
- PTPN12 (protein tyrosine phosphatase non-receptor type 12)
- MYADM (myeloid associated differentiation marker)
- S100A4 (S100 calcium binding protein A4)
- RPS14 (ribosomal protein S14)
- TMEM87A (transmembrane protein 87A)
- BACE2 (beta-secretase 2)
- P4HA1 (prolyl 4-hydroxylase subunit alpha 1)
- RPL12 (ribosomal protein L12)
- MAML2 (mastermind like transcriptional coactivator 2)
- KDELR1 (KDEL endoplasmic reticulum protein retention receptor 1)

Decreased expression (100):
GAPDH, HNRNPA2B1, ITPR2, PTMA, WWOX, SYT1, INTS6, NPM1, TNS3, MKI67, HSP90B1, RPS6, DSPP, ROBO1, RPL38, AHNAK, RBM39, HNRNPU, HSPA8, MAN1A1, NAV2, ATXN1, ROBO2, MYH9, HDAC4,
GBE1, ANLN, RERE, YWHAE, OGA, FAF1, TEAD1, FUS, NFATC3, CBFB, LMO7, JMJD1C, VGLL4, RICTOR, PPP6R3, RPS23, PEAK1, KMT2C, WNK1, MARCHF6, POLA1, EEF1A1, CCT6A, PTPN14, HSD17B12,
SNTB1, RPL4, RPLP1, ARL15, H1-4, CKAP5, RPL14, TTC3, MYH10, TAF1, DIAPH3, SBF2, AOPEP, DEK, CEMIP2, HSPA5, RBMX, HSPH1, RBM33, RPS2, USP34, CHD4, DNAJC5, ZNF638, EPS8,
LRPPRC, GOLGB1, XPO1, HELZ, SEMA3A, MATR3, ATAD2, BMP5, NIPBL, YWHAB, PRKCA, GPHN, EZH2, SPTAN1, PRELID2, TAF15, NONO, SMYD3, STK38L, ZFAND3, TBC1D22A, GLG1, KAT6A, ARID1B, AP3B1

Set: Almonertinib (hydrochloride)_SW480
Almonertinib (hydrochloride) perturbation in SW480 cell line (Tahoe Therapeutics)
